cisplatin DB00515 human GSE47856 sample 3158
Homo sapiens, Enrichr library Drug Perturbations from GEO

Study: GSE47856
Set type: genes differentially expressed after treatment with a drug or compound
Resource: http://www.ncbi.nlm.nih.gov/geo/

Up-regulated or higher (471):
AADAC, AAK1, AASS, ABCA1, ABCA12, ABCA13, ABCA5, ABCB1, ABCC2, ABCC5, ABL2, ACE2, ACER2, ACSF2, ACSL5, ADHFE1, ADM, AGBL2, AKAP6, AMTN, ANKRA2, ANKRD1, ANO2, ANTXR2, AOX1,
APOBEC3B, APOBEC3C, APOBEC3G, ARB2BP, AREG, ARHGAP24, ARHGAP26, ARHGAP42, ARHGEF26, ARHGEF3, ARL14, ARL4C, ARRB1, ARSI, ASPA, ATF7IP2, ATOSA, BABAM2-AS1, BCL6, BCO2, BDKRB1, BIRC3, BLNK, BMAL1, BMP2,
BTAF1, BTG2, C1S, C4BPB, C8orf44, CAMSAP1, CAPNS2, CARD17P, CARD6, CASP10, CASTOR2, CAVIN2, CCDC144CP, CCDC18, CCDC3, CCDC80, CCL20, CCN1, CCRL2, CD22, CDA, CDC42EP3, CDH5, CDKN1A, CEACAM1,
CEL, CEMIP, CEMIP2, CEP19, CEP85L, CFAP251, CFAP70, CFHR3, CFLAR, CITED2, CLCA2, CLDN16, CLGN, CLIC3, CLK4, CLTC-IT1, CLTRN, CLU, CNTN1, COL17A1, COL4A5, CPA4, CPEB3, CPEB4, CROT,
CSNK1G1, CSTA, CTH, CTSV, CXCL8, CXorf58, CYB5R2, CYP24A1, CYP3A7, CYTH1, DAB2, DAPK1, DAPP1, DDIAS, DHRS9, DMXL2, DNAI3, DNAJB4, DNAJC15, DQX1, DRAM1, DUOX1, DUSP1, DUSP14, DUSP5,
EBLN2, EDN1, EFCAB5, EGR1, EIF2AK3, ELOVL2, EMP3, ENC1, ENTPD7, EPGN, ERP27, ERV3-1, ESCO2, EVI2B, F2RL2, FAM138C, FAM13A, FAM171B, FAM25C, FAM47E, FAS, FBN1, FBXO32, FBXW7, FER1L4,
FGD6, FLJ44896, FN1, FNDC3B, FOLH1, FOS, FRMD5, FYB1, FYN, GALC, GALNT5, GASK1B, GBP3, GCNT3, GCOM1, GDF15, GDPD3, GKN2, GLCCI1, GLT8D2, GNAI1, GNE, GOLGA8A, GON4L, GPCPD1,
GPRC5B, GRAMD1B, GRAMD2A, GRHL3, HBEGF, HCP5, HDAC9, HEG1, HERC6, HIVEP2, HP, HPS5, HSD17B6, HSPA2, HSPB8, HYAL4, HYCC1, ICAM1, IDO1, IFI44L, IFIT1, IFIT2, IFIT3, IFNGR1, IGFBP3,
IL1A, IL1B, IL1R2, IL1RN, IL31RA, IL33, IL33R, IL6R, IL7R, INPPL1, ITGB2, ITGB6, JARID2, JCAD, JUN, KAT2B, KDM6A, KDM7A, KIAA0040, KIF18A, KIF2C, KIF4B, KLRC4-KLRK1, KMO, KRR1,
KRT13, KRT14, KRT15, KRTAP3-1, KRTAP4-1, LACC1, LAMP3, LCE2C, LCN2, LCP1, LGALS9C, LGR4, LIMD1-AS1, LINC00518, LINC01165, LIPG, LIPH, LOC100128988, LOC100134822, LOC283588, LOC388022, LPXN, LRRC2, LYRM1, LYST,
MAB21L3, MACC1, MALAT1, MAOA, MAP1B, MAP3K1, MAP3K13, MAPKBP1, MATN2, MDM2, MEGF9, MERTK, MFAP5, MFGE8, MICAL2, MINDY1, MIR15B, MIR2110, MOB3B, MOK, MOSPD1, MR1, MRGPRX4, MUSK, MXD1,
MYBL1, MYH15, MYLK, MYPN, NABP1, NCEH1, NCF2, NEDD4L, NEU1, NEXN, NFKBIZ, NID1, NLRP1, NLRP10, NMRAL2P, NMU, NOCT, NOTCH1, NPNT, NPY4R, NT5E, NUAK2, NUPR1, OAS2, OPHN1,
OR2B6, OR52K1, OR52K3P, OSBP2, OVCH2, P2RY10, PADI1, PAK6, PAMR1, PAPSS2, PARD6B, PARGP1, PDCD1LG2, PDXDC2P, PDZD2, PELI2, PLAAT2, PLAT, PLCB4, PLD1, PLEKHG1, PLEKHM1, PLSCR4, POLH, PPP2R2B,
PRDM1, PRO2012, PRSS23, PRSS35, PSG2, PSG3, PSG5, PTGER4, PTGS1, PTGS2, RAB30, RAB3B, RAB8B, RARB, RASL11A, RASSF6, RBBP8, RBP4, RGL1, RGS2, RIGI, RNASE7, RNF128, RNF144B, RNF43,
ROR1, RP2, RPEL1, RPS6KA5, RSPH1, RSRP1, RTP4, RUBCNL, SAA1, SAA2, SAMD9L, SAT1, SCCPDH, SCEL, SEC14L1, SEMA7A, SERPINB2, SERPINB7, SERPINE1, SERPINE2, SERPINF1, SESN1, SGK1, SHOC1, SLAMF7,
SLC15A2, SLC16A12, SLC2A12, SLC2A3, SLC31A2, SLC38A4, SLC41A2, SLC6A2, SLC7A8, SLCO1B3, SLFN12, SNORA16B, SNORA20, SNORA46, SNORD103B, SNORD116-18, SNORD116-21, SNORD45C, SNORD64, SORBS2, SPARC, SPATA18, SPINK5, SPTAN1, STARD13,
STARD5, STAT2, STAT4, STEAP4, STX19, STYK1, SULT1E1, SVIL, SYNPO2, SYT16, SYTL2, TAF13, TBC1D10A, TGFB2, TGM1, THSD1, TIGAR, TIMP3, TLR4, TMEM156, TMEM229B, TMEM45A, TNC, TNFAIP3, TNFRSF9,
TNFSF15, TNFSF18, TNIK, TNNC1, TNS4, TOP2A, TP53INP1, TPRXL, TPST1, TRAFD1, TRAM2, TRIM38, TRIML2, TSLP, TSPAN2, TSPAN5, TSPAN8, TUFT1, UBA7, UGCG, UIMC1, UPRT, VGLL1, VXN, WDR47,
WSB1, XDH, XKR3, XPC, XPR1, ZBTB43, ZFP42, ZFYVE1, ZNF10, ZNF141, ZNF267, ZNF382, ZNF431, ZNF519, ZNF561, ZNF563, ZNF654, ZNF699, ZNF836, ZNF841, ZNFX1

Down-regulated or lower (129):
H2BC15, SMIM5, H4C14, LOC100129033, H1-4, SSNA1, DPH6, CALB1, H2AC6, NTAQ1, AADAT, H2AC18, C17orf75, H2BC13, H4C9, PRKD1, MAZ, H2AC15, METRNL, H2BC9, H2BC8, WDR76, RPP40, NDUFAF4, H2AC20,
DCP1B, DCAF4, H2BP1, H3C12, TTC27, COQ2, H2AC21, H4C16, ATRAID, ANG, SMIM8, H2AC17, H1-0, PXYLP1, UTP20, H2AC25, TMTC4, SECISBP2, H2AC16, H1-10, H2BC14, H2AC14, H2AC8, THOC6, VCF2,
TMEM179B, ACTR1B, CUTC, EEF2KMT, H1-5, NSMCE4A, H2BC20P, OMA1, SLC37A4, STX8, RNU4ATAC, ARL2, ARRDC1-AS1, H2AC13, FAM86C2P, FDXACB1, H3C2, GINS2, H1-2, ID1, TMEM126A, H2BC7, H3C11, H4C3, TYW3,
TMEM147, H3C10, H2BC10, PRMT6, FAM86B1, FUNDC2, NUDT7, PCDHB14, SCFD2, DUT, STAG1, H2BC12L, HSD17B8, MCM6, ITGA3, H4C12, H2AC7, TRMT112, H4C15, H2AC4, H3C7, H3C13, H2BC4, H3C1, NUBP1,
ZNF578, MTFP1, OR1D5, CCDC167, FCGR2A, SFT2D3, FBLL1, PCDHA4, H4C2, RNF122, EIF2A, H2BC6, EEIG2, LONRF1, HDDC3, RIBC2, CAVIN3, H2AC12, C11orf68, H4C5, CYP4V2, NT5C, H4C4, FAM86C1P, TPD52,
ZNF667-AS1, FAM86B2, OSGEPL1, H4C1
